# NDUFA2

Organism: Homo sapiens
Source: Harmonizome dataset LINCS L1000 CMAP CRISPR Knockout Consensus Signatures
Set type: gene perturbation
Association: gene-gene associations by differential expression of gene A following perturbation of gene B
Measurement: gene expression by L1000 assay

NADH dehydrogenase (ubiquinone) 1 alpha subcomplex, 2, 8kDa. The encoded protein is a subunit of the hydrophobic protein fraction of the NADH:ubiquinone oxidoreductase (complex 1), the first enzyme complex in the electron transport chain located in the inner mitochondrial membrane, and may be involved in regulating complex I activity or its assembly via assistance in redox processes. Mutations in this gene are associated with Leigh syndrome, an early-onset progressive neurodegenerative disorder. Alternative splicing results in multiple transcript variants.[provided by RefSeq, May 2010] (NCBI Entrez Gene Database, 4695)

Increased expression (250):
CA2 FGFR3 ADIRF RGCC CD40 PLBD1 DEFB1 S100A12 S100A8 RGS5 SLC6A8 S100A9 EEF1A2 SERPINA1 SLC3A1 BLNK NDRG1 AGTR1 GPX3 CSGALNACT1 NPTX2 ARNT2 FXYD2 SRGN VWF
CSTA FKBP4 TACSTD2 KCNJ16 PDZK1 LY75 PLPP3 CHI3L1 DAXX BEX1 FIS1 GRB7 ELANE ALB IVNS1ABP CYP4B1 RBBP8 GJA1 TMEM176B BIRC3 SORBS2 PDZK1IP1 COXFA4L2 PI3 CA12
RASGRP1 BLTP2 ALDOB GRB14 MS4A3 RTN1 ENPP2 COL14A1 MNDA ATP11B FGL2 NEBL ID4 CDH1 G0S2 ID1 SGK1 KRT15 PRTN3 MYB CLDN10 FZD5 GRAMD1C HGD XPO7
MET BCR CXCL9 LDB2 PPP1R3C ZNF423 KRT14 CDH16 CLC RNASE6 ACKR3 CD93 SERPINB9 THBD SULT1C2 ADGRL4 CLU ERG HEPH RNF128 NUDT4 CRYBG1 TFF1 NID1 PLK1
MPZL2 BTG1 PRKAR2B PTGER4 ARG1 SIK1 SERPINI1 BMP2 ALDH1A1 ZNF185 CBX6 NTRK2 ANPEP SPAG5 CALML3 COL18A1 RAPGEF5 KCNJ15 TPPP3 RAI2 NCF1C IDO1 KRT16 ACSL1 KRT13
CRISP3 IRF6 CHST15 ALOX5AP SPRR3 TCN1 NEFM TMSB15A FTH1 LY6D C14orf132 AZU1 MT1M ORM1 COL4A3 LGALS2 GPNMB LAMA5 CLDN1 C1orf54 TPD52L1 GIMAP4 RHCG CCL4 LMO2
PCSK1N BHLHE41 CXCL1 RBM47 TBL1X TBC1D9 RAPGEF2 APOA2 HTATIP2 PLA1A GLUD1 MARCHF8 SERPINB3 TNS1 CFH RFC5 IMPA2 P3H2 MAFB TGM2 FLT1 TST CAV2 TAL1 PDLIM4
TTC39A XIC VNN1 KIF13B TLCD3A GABRP YBX3 CPA3 EPS8L2 FAM107A CYBB CX3CL1 MYOF SPINT1 NCAM1 WASF2 TRIM29 PLCG2 PDZD8 PLEK DEFA4 BPGM FGG APOL1 TSPAN1
BGN BPI CLEC11A XK P2RY14 ORC1 ARG2 GUCY1A1 SLC7A1 NFE2L1 AOC1 RHOF CHST2 STC2 IL1RN CELSR2 SCPEP1 NKG7 HPN WDR13 ST6GAL1 CFD LIN28A GAREM1 HBZ
S100P FAM149A NDN MAOB NELL1 TUBA4A HSPB8 CLCA2 SMC1A CD38 LCN2 EPHA3 ARHGEF10 HYAL1 FMO1 AHNAK2 RPS6KA2 ACSM3 SERPINB5 ZFP36L2 PLTP RNASE2 IDH2 VARS1 CRYAB

Decreased expression (249):
STK10, IKBKE, GNAS, COL11A1, KRT7, CEMIP, SLC12A2, ABHD6, GUSBP3, TNFSF4, PCNA, PIP, ALDH1A3, THBS1, BCHE, WT1, IFITM1, OXTR, GGH, SERPINF1, PLA2G2A, FAM30A, ANKRD10, BPIFA1, RELB,
ISG15, TXNDC9, ENC1, DHRS2, LGALS3BP, ADORA2B, ADAM10, POPDC3, HACD1, C1QTNF3, CEL, DIPK1A, ST6GALNAC5, IFITM3, FABP7, SAR1B, PLCB4, ZNF91, NEUROD1, ZMAT3, ITPRID2, HPGD, RHOBTB3, ATP10B, IL1RAP,
S100B, CD99, SEMA3C, UGT2B17, AP1S2, COMP, ARL6IP5, LIF, HS2ST1, IARS2, PANX1, CHN2, ASS1, MAGEA3, INPP4B, CYP1A1, EPYC, HDC, ATP6V1G1, AMIGO2, SRSF1, JAKMIP2, RPS27L, ENPP1, IFIT1,
OAS1, PDGFC, CYTL1, TMEM158, OAS2, RAD23B, TPM4, PTGIS, SSX1, SERPINE2, TGFBR3, CNPY3, DMBT1, KMO, TENT5A, COL10A1, RAB14, SLC20A1, PARP2, RHOA, CHMP5, CSNK1A1, NYNRIN, FUT8, GPATCH8,
LPXN, ATP5F1C, TIMM22, MOXD1, DKK1, CD4, MAGEA12, IFI44L, SLC1A3, CLDN3, ENO3, NEDD4, TFPI2, KRT18, NRN1, MACROH2A1, CHRNA1, SMAD5, NPM1, RB1, PDLIM3, PPP1CA, PGC, LAPTM4B, AGR2,
ZNF721, LOX, SFTPB, CTSK, SCGB1A1, IL13RA2, ID2, CNR1, CARHSP1, COMMD10, RPS6KA3, PSMA4, DUSP10, GDE1, PDE4D, OAS3, PDE4DIP, IFITM2, SMR3B, SELENOT, SRGAP3, IFI6, CGRRF1, RGS20, CGA,
SERHL2, IRS2, CTH, MRPL35, NDUFB3, NSL1, SPIN1, SFRP4, PTGS2, CDCA4, TIMM17A, TFPI, CDH11, ODAM, ADAM12, EIF5, SYNC, WDR1, ARPC5, LPIN1, APOC1, CEP170, CD48, XAF1, DNAJC12,
CARMIL1, TBCC, TIMP1, TTLL7, NSA2, TRIM32, SMYD2, PLEKHB1, MSRB2, ATP8B4, DPP8, UBB, BPHL, SLC6A4, RGS1, UGP2, VGLL4, ALOX15B, PYCR1, CYP1A2, NR1D2, ZNF589, HS3ST2, PIK3R1, CASP8,
PCLAF, CPA4, NR0B1, DEFA5, ACTB, TRIM14, CKS2, LMCD1, MARCO, NTM, ARMCX3, HSPA14, FLRT2, NOX1, JPT1, CADM1, IRX5, DCBLD2, THBS2, ACSS3, CAPZB, ADGRE1, UBE2NL, NPIPB3, NQO1,
MMP19, OPRPN, CLEC2B, FOXF1, NOTCH2NLA, CD59, SRSF10, SH3GLB1, DSP, KDM5A, SPP1, ZNF281, FGF14, PIP5K1A, ASCL1, SRP9, PDE3B, SPTSSA, SLC12A8, LOXL1, PHYH, CITED1, BUD23, GOLPH3

Link: https://ncbi.nlm.nih.gov/gene/4695
